# HMGN3 (DataSet_02_45)

Organism: Homo sapiens
Source: KnockTF
Method: differential expression after knockdown or knockout of a transcription factor or cofactor; direction is not given

Most changed genes, in the source's order (500):
DPP6, TRIM6-TRIM34, KRT78, DTX1, GRIK3, PODN, B3GALT5, SNAP91, CHRFAM7A, LILRB1, ADAMTS18, MOG, ISM2, SLC47A1, CHRNA3, MUC6, PADI1, CHIT1, SIDT1, SNORA8, GGTLC2, WBP2NL, NOS1, SCNN1B, CD300LG,
KCNQ2, FAT3, ATP6V1G2, BCL11A, PSD3, PROM2, B3GAT1, FLI1, DPYSL5, EMX2OS, TDRD10, INMT, KCNH6, LILRB4, PRELP, CD34, SLC22A6, ZNF462, RIMKLA, GDNF, MYO1H, PAX5, SLC34A1, NAALADL2, DBIL5P2,
TAGAP, SRL, SMO, IGFBP2, PARVG, C1QL2, GSDMA, MPPED2, AUTS2, OR11A1, LOC388942, ADCY2, EPB41L4A, RDH8, ABCG5, MATN3, NR5A2, WWC1, TNC, DNAH2, PKHD1L1, CRX, ITK, MRO, GRM4,
HUNK, CGNL1, RGS8, DAB2IP, PLA2G10, LMO3, KLK5, STOX2, GRAMD1B, RFX4, HOXD3, DDX25, VAT1L, LOC339803, JAG1, SEPTIN4, DNAH6, EFEMP1, SIX3, TACSTD2, ESR1, COL20A1, EPHA1, KCNJ18, NANOS2,
GALNT17, KRTAP10-11, AGXT, NECAB2, SLC4A4, SOX9, GOLGA6A, GBX1, AP1M2, GPR32, SPSB4, LOC283731, ACAN, ADA2, NLRP7, F2, SEZ6, ADAM12, LPP, UMODL1, ARSJ, STEAP4, UMOD, CLMB, ATP1A2,
SYT8, SHE, TRIM31, VSX1, CCKBR, MYO5C, GRM7, TBC1D29P, SYDE1, NLRP3, ELSPBP1, ABCC12, TDRD9, A2M, ZHX2, COL27A1, ANKRD36BP2, GLB1L3, LY6D, MALL, SLC22A11, RSPH10B, LRRC15, NHERF4, CTAG1B,
SFTPB, AZGP1, CACNG4, CDH6, ZAN, P2RY6, OR4D9, SPON1, POU5F2, LMX1B, SLC5A10, CHST8, NPY5R, TMEM132C, ELN, NRSN1, MIXL1, PIK3R5, USHBP1, CADPS, SLC38A11, CYP4F22, CIROZ, NAV3, LOC730668,
MFAP2, LEP, NRG1, EPB41L3, KRTAP5-3, FBLN7, SIRPB1, PRRX1, PRDM5, HKDC1, MYT1L, FSIP2, KLK3, TULP1, GCGR, SDK1, SORBS2, NEFL, APOA2, FER1L4, ASXL3, LGI3, ABCG4, FCAMR, FXYD3,
MSH4, HAL, EGFR, TUBA3E, ASPG, ITPK1-AS1, CCDC40, FA2H, LRRTM4, CCDC190, MAB21L4, B3GNT7, DIPK2B, SPACA4, DPYSL3, NOVA1, ST6GAL2, GPR149, HS3ST4, GNLY, KRT17, FAM131B, ZNF382, OC90, CRIP3,
TIMP2, EYA2, CELSR1, SLC22A2, ALOX15, ITIH3, INSM2, SMCR5, FCRL3, ALPP, SPNS3, INHBB, VSX2, PTPRG, SCHIP1, FBXO40, ZMAT4, CDHR3, KRTAP1-5, C16orf54, SEZ6L, MOGAT3, ROBO4, ONECUT1, ZIC4,
BTBD16, TNFRSF25, GPR25, FUT6, COL5A3, NPTX2, PRMT8, ARHGAP40, GALNT13, C1orf115, ADAMTS15, KCNA3, NHS, CD6, TMEM130, MYOM3, TMEM174, BARX2, KLHL33, WFDC1, ENPP2, ZC3HAV1L, MRGPRF, GAS1, RNF186,
NSG2, MBP, ATP6V1B1, SEMA5B, SLIT2, RASGRF1, IRAK3, KCNIP3, CPN1, ALDH3B2, PRTG, ARSI, KRTAP17-1, TLX1NB, ADRA2B, CGREF1, CCL3L3, FZD10, SACK1C, CDH3, SIGLEC1, ACSS3, GRIA3, SLC24A4, LRRC4C,
CYP4F8, COL25A1, KRTAP5-8, FGF19, KLK10, RET, FLJ45079, SPATA21, ZNF829, LOC284632, BASP1, PCOLCE2, PRDM6, ANGPTL2, TMEM61, UNC80, NMNAT2, SHANK2, BDKRB2, NKAPL, IGLL5, C1QC, TRARG1, UPK2, PDE6A,
TEKTL1, DMP1, CNTN2, TMPRSS6, RBFOX3, WDR72, NEUROG2, MSLN, LAMA4, CRHR1, CLIC5, LPO, LOC440117, FER1L5, ZNF423, JPH1, CLNK, B4GALT6, ZNF385B, EPS8, PRSS45P, ADAM32, ETV3L, AIF1L, CCT8L2,
RNF125, LOC100289650, TBX21, IL22RA1, NRG2, MGLL, CCKAR, LRRN1, FHL1, HDAC9, FAM153A, ENPP7, CTRB2, PAK3, ADAMTS8, LRMDA, JPH2, SOX2, GSX2, KLK9, CAMK2B, ADAMTS2, BMX, RGS6, H1-0,
FAM99A, GPC5, KCNN2, VRTN, LY9, CBLIF, LILRB5, NEURL3, SIRPB2, PADI3, NEK10, CLEC5A, PRODH, OR2A7, DNAH9, SLC17A9, NLRP12, INSYN1, KIAA1217, CAV3, OR7G2, PPP1R1B, ACTL6B, RAB36, TSHZ2,
WNT5A, AMOT, CDO1, DPEP3, MAEL, PRSS12, RBM44, CD163, SMTNL2, C8orf34, LOC100240735, H4C12, FBXW10B, CYP8B1, ANTXRL, PGLYRP2, FLVCR2, SCARNA16, SCN8A, LCT, AIRE, KCNJ10, KCNQ3, LRRC10B, LOC284798,
PLA2G2F, ALDH8A1, IRF5, SLC13A5, CCDC85A, GATA4, AJAP1, FLJ21408, CSMD2, HIGD2B, HHIPL1, ADCYAP1R1, PRSS33, SLC1A2, LIN7A, IRX4, BCL11B, DSG3, SKAP1, C10orf67, ALOXE3, RPLP0P2, IL20RA, MOBP, ZNF536,
CTNND2, CBLC, SFRP2, ADAMTS16, KRT14, PCDH18, CGB7, MARVELD3, CUX2, IGLL1, TMEM213, ZNF835, SFTPA2, PLA2G4D, NTNG1, IHO1, SLC6A10P, GAS2L2, NKX2-5, KCNE1, ABLIM1, PNMA8B, CHRND, HDX, SPP1,
HTR3E, MRGPRD, GPR148, DLGAP1, DLGAP2, SLC5A11, NHLH2, CALML6, OR1K1, MYOC, C6, RIMBP2, FGF23, TTLL9, HMGA2, FAM124A, RHO, SPMIP6, MS4A14, GLIS1, OR10P1, ZNF471, HRNR, RGR, RBM24
